# Procainamide (hydrochloride)_NCI-H460

Organism: Homo sapiens
Source: Harmonizome dataset Tahoe Therapeutics Tahoe 100M Perturbation Atlas
Set type: drug perturbation
Association: gene-drug perturbation associations by differential expression of gene following drug perturbation
Measurement: gene expression by RNA-seq

Procainamide (hydrochloride) perturbation in NCI-H460 cell line (Tahoe Therapeutics)

Increased expression (100):
RPS12, FAM13A, RPS2, IGFBP3, BNIP3, ZC3HAV1, IFIT2, DDIT4, PCBP3, RPL21, ADAMTS6, STC1, RPS7, ANP32B, PDGFA, BZW1, HNRNPU, P4HA1, AKAP12, PRRC2C, RABGEF1, GOLGA4, RPS3, SERPINE2, RNF145,
NBEAL1, CRLF2, ITGA2, KTN1, ANKRD11, CLU, CSNK1A1, NFE2L1, NGLY1, NPM1, TPR, NHS, TMF1, DNER, SQSTM1, RPS8, TMEM165, RNMT, ZNF638, VMP1, FNIP1, MXI1, RPL23A, TNFAIP3, BHLHE40,
KMT2E, ESYT2, ARID4B, YBX3, DENR, ARFGEF3, HSP90AB1, SCN3A, RYR2, THSD4, BMERB1, ATP2C1, BTG1, BNIP3L, PGM3, PPP1R15A, TENT5A, TNFAIP8, SRRM1, TMA7, MLKL, RSL1D1, SLC25A37, MACF1, KAZN,
PRKRIP1, SLC16A6, DENND1A, TAF15, H1-2, H1-4, ZFC3H1, ATG7, XBP1, RNF24, SDK1, TENM2, ZNF292, DNAJC2, DDX60, TRIP11, PACS1, SETD5, SCAPER, KDELR1, CITED2, SMOC1, UPF3B, RIGI, MAF

Decreased expression (100):
TXNRD1 GAPDH CDH11 HSP90B1 ASPH PDE4D CD55 GDA COL5A2 TMSB10 FTL HSPA5 PDE10A RPLP1 MYOF SLC38A2 HSP90AA1 PTMA SLC7A11 SPOCK1 CYP1B1 GRAMD1B NRCAM DST VIM
HSPD1 EIF4A1 PABPC1 EEF2 RPL35A DOCK4 FTH1 HNRNPA2B1 COL8A1 RPS24 NEK7 LOC112694756 NALF1 TNPO1 CXCL8 TM4SF1 FN1 ABL2 PSD3 BASP1 PDLIM5 RPLP0 RTN4 TRIO PM20D1
DYNC1H1 TFPI2 LIMCH1 NUCKS1 NT5C2 CANX MAP1B SLC39A8 SCD UBC TGFBI LAMC1 PLCB1 VDAC1 FNDC3B NCOA7 CDK6 SPTBN1 HNRNPH1 PALLD EIF1 SMYD3 PKM JMJD1C NAMPT
EZR KPNB1 ACTG1 ATP5F1B COL4A5 PTPN14 AKR1C1 RPS4X ENAH NDRG1 PTEN PHLDA1 MCL1 LDHA TUSC3 POLR2A PCBP2 SLC44A1 EPB41L3 PJA2 ANTXR1 RPS23 ZSWIM6 YBX1 PTGR1
